Silenced gene: RMC1
Species: Homo sapiens
Database: CM4AI KOLF21J CRISPRi Gene Perturbation Atlas, Harmonizome

Up-regulated genes (192):
ABHD2, ADSS2, AHSG, AJM1, AKAP6, AKR1B15, AKR7L, ALG10B, ALOX15, AMBP, AMER2, AMPH, ANKAR, ANKHD1, ANKRD13C, ANKRD30B, APOA1, APOL6, ARHGAP40, ARPC1A, ASAH2, ASCL3, AVP, B3GNT3, BACH2,
BDH1, BMP3, BTG4, BTN3A2, C1orf232, C1QTNF9, CA4, CACNA2D3, CALHM2, CALR3, CCDC121, CCDC177, CD80, CEBPA, CES4A, CMPK2, CNDP2, CNTF, COL20A1, COX6A2, COX8C, CYP1A1, CYP27B1, DCAF6, DDN,
DDX47, DEFB107B, DHRS9, DNAH10, DPF1, DUSP15, DUSP8, ERAP2, ERGIC1, ESAM, EXOC1, FABP12, FAM153A, FAM86B2, FGF3, FGL2, FKBP1C, FNDC1, FOXR1, FREM1, FYN, GAL3ST2, GDF11, GOLGA6C, GPR150,
GPR50, GRAPL, GREM1, HSPB6, IFIT1B, IHO1, IL1A, IL1RAP, IMPG1, INHBA, ITGBL1, IZUMO3, KCNA6, KCNE1, KCNK18, KCNV2, KLHDC1, KLHL41, KLHL6, KLK11, LARP4, LILRA6, LIX1, LORICRIN, LRRC63,
MAB21L2, MAP3K19, MOGAT3, MRPS5, MST1, MTNR1B, MUC13, MUC20, MUSK, MYH8, MYL10, NECTIN4, NFIX, NHLRC1, NPIPB5, NPR3, NUDT18, OIT3, OR2B6, P2RY8, PADI3, PASD1, PCDHA2, PCDHA3, PCDHGB4,
PCDHGC4, PGA3, PKDREJ, PLCH2, PLK5, PLPP4, PNLIP, PNLIPRP2, PNMA6F, PPARD, PPP1R14C, PRDM15, PRKACB, PRR35, PSMD14, RAG2, RAX, RBP4, RFPL2, RNF111, RPRD1B, RTN4, RUFY4, SAMD5, SEPTIN14,
SERPINI2, SLC31A2, SLC34A1, SLC36A2, SLC38A8, SLC46A3, SMPX, SPMAP2L, SSTR1, SSTR5, STK36, SUN3, SYNGR4, SYT15, TDRD9, TECTA, TEX52, TMEM217, TMEM225B, TMEM235, TMEM236, TMPRSS6, TMTC1, TNFRSF1B, TNMD,
TNNI2, TPTE, TREX2, TRIM2, TRPA1, TSPAN8, TTC9B, TYROBP, UPK3A, VSTM4, VWA3A, WEE2, ZCCHC12, ZMYND10, ZNF202, ZNF593, ZNF655
